Organism: Homo sapiens
Source: Enrichr library LINCS L1000 Chem Pert
Set type: genes differentially expressed after treatment with a drug or compound
Resource: https://clue.io/

Up-regulated or higher (55):
ANPEP, ANXA4, ASAP2, CBR3, CD47, CD9, CDKN1B, CETN2, CYP1B1, EEF1A2, EMP3, FGFR3, FOSB, GPNMB, GUSBP11, H1-2, H2AC6, H2BC12, H2BC12L, H2BC4, H2BC5, H3C10, HLA-DRA, ID2, IFT57,
IGHM, IGLL3P, KLF6, KRT19, LRRFIP1, LTBP2, MAF, MAOA, MLF1, MXRA5, NFIL3, OPTN, OSBPL1A, PHYH, PNMA8A, PRAME, PROM1, PSD3, QPCT, RAMP1, RGCC, SEL1L3, SLC39A6, SLC75A1, TACSTD2,
TCF4, TMT1A, TNFAIP3, WIPI1, XIST

Down-regulated or lower (49):
GATM, CLU, MAT2A, DUSP5, RPA1, ASF1A, COG2, TMEM176B, SCGB1D2, CCN2, SCGB2A2, NID1, TSPAN12, YKT6, HSPA1A, F3, U2AF1, CASP8AP2, SERPINB9, TBP, CCNF, SNX11, CCN1, SYNCRIP, EED,
PRPF4, PPBP, MYC, LBR, RAE1, CIAPIN1, GPATCH8, COL5A2, MNDA, FOSL1, AMOTL2, EIF5, MRPL49, TBPL1, CDC25A, SPP1, KYNU, DNAJA3, AKAP12, DKK1, ALDH1A1, HTR2B, TNC, DNAJB1

Set: LJP005 MCF10A 3H-HG-5-113-01-10
